CPC003 VCAP 24H-glipizide-10.0
Homo sapiens, Enrichr library LINCS L1000 Chem Pert

Set type: genes differentially expressed after treatment with a drug or compound
Resource: https://clue.io/

Up-regulated or higher (151):
AASS, ABCC5, ADAT1, ADRA1A, AHCYL2, ALDH1L1, ALG12, ALPK1, APMAP, AQP7, ARHGAP19, ARHGAP22, ARHGEF4, ARID4B, ASB4, ASPN, ATN1, ATP2A3, BICD2, CACYBP, CAD, CAST, CCND2, CD93, CDC14B,
CDC42EP1, CDC42EP4, CHP2, COL4A3, COMMD8, CTNNAL1, CYP2C9, CYP2R1, DBP, DGCR6L, DNMT1, DOCK9, DPT, EFCAB14, EGLN1, EIF2B3, ELL2, ENPP1, EPS8, ESR1, EZR, FBXO24, FKBP1A, FLNA, FZD2,
GCAT, GCLC, GFUS, GLRX, GTPBP8, HACL2, HLA-DRA, HOMER2, HTR5A, IDH1, IDH3A, IER3, IFIT2, IFT74, IGF1R, IGFALS, IL16, IL17RB, IL6ST, IMPG1, INF2, IQSEC3, ITGB1BP1, ITPR1, KAT7,
KCNJ12, KCNJ5, KCNK15, KCNK5, KCNS3, KDM4A, KHDRBS3, KIAA0509, KIAA0513, KLHDC8A, KLHL9, KNG1, KRT31, LAP3, LGR4, LOC440434, MACF1, MAMLD1, MDN1, MEAK7, MMP2, MOG, MSX1, MTERF4, MVB12B,
MYO1F, NASP, NOX1, NPEPL1, NPHS1, NRXN2, NUDT9, OASL, P2RY13, P2RY14, P2RY2, PARM1, PDK3, PGM5, PRKCH, PRKX, PRL, PRPF18, PTMA, PTPN14, RBCK1, REEP4, RNF167, SERPINA6, SFRP1,
SLC25A4, SMARCC1, ST6GAL1, STK38, SUB1, SYNRG, TAPBPL, TAX1BP1, TBX10, TCF12, TCTN1, TFEB, TGFB2, TGM1, TIMM8A, TM6SF1, TM9SF1, TNFRSF11B, TOMM34, VAMP1, WSB1, XK, ZNF10, ZNF493, ZNF783,
ZNHIT2

Down-regulated or lower (77):
- ABCC3 (ATP binding cassette subfamily C member 3)
- ABCF3 (ATP binding cassette subfamily F member 3)
- ADAP2 (ArfGAP with dual PH domains 2)
- AFF1 (ALF transcription elongation factor 1)
- AKR1C1 (aldo-keto reductase family 1 member C1)
- ALDH6A1 (aldehyde dehydrogenase 6 family member A1)
- ARHGAP35 (Rho GTPase activating protein 35)
- ASAP2 (ArfGAP with SH3 domain, ankyrin repeat and PH domain 2)
- ASMT (acetylserotonin O-methyltransferase)
- ATAD2 (ATPase family AAA domain containing 2)
- ATP6V1D (ATPase H+ transporting V1 subunit D)
- B4GALT7 (beta-1,4-galactosyltransferase 7)
- B9D2 (B9 domain containing 2)
- BABAM2 (BRISC and BRCA1 A complex member 2)
- BCR (BCR activator of RhoGEF and GTPase)
- BEX4 (brain expressed X-linked 4)
- BMP2 (bone morphogenetic protein 2)
- BTF3P11 (basic transcription factor 3 pseudogene 11)
- C10orf95 (chromosome 10 open reading frame 95)
- CAPRIN2 (caprin family member 2)
- CASP10 (caspase 10)
- CASP2 (caspase 2)
- CCDC22 (CCC complex scaffolding subunit CCDC22)
- CCL5 (C-C motif chemokine ligand 5)
- CD40 (CD40 molecule)
- CDK1 (cyclin dependent kinase 1)
- CEP83 (centrosomal protein 83)
- COL8A1 (collagen type VIII alpha 1 chain)
- CPNE6 (copine 6)
- CYB5R2 (cytochrome b5 reductase 2)
- CYP51A1 (cytochrome P450 family 51 subfamily A member 1)
- DDX28 (DEAD-box helicase 28)
- DHRS2 (dehydrogenase/reductase 2)
- DICER1 (dicer 1, ribonuclease III)
- DMWD (DM1 locus, WD repeat containing)
- DNAJC4 (DnaJ heat shock protein family (Hsp40) member C4)
- DYRK1B (dual specificity tyrosine phosphorylation regulated kinase 1B)
- EHMT1 (euchromatic histone lysine methyltransferase 1)
- ENPP1 (ectonucleotide pyrophosphatase/phosphodiesterase 1)
- EPHA7 (EPH receptor A7)
- EPOR (erythropoietin receptor)
- ERBB2 (erb-b2 receptor tyrosine kinase 2)
- ETV6 (ETS variant transcription factor 6)
- EXOC7 (exocyst complex component 7)
- FAM163A (family with sequence similarity 163 member A)
- FBXO38 (F-box protein 38)
- FGFR2 (fibroblast growth factor receptor 2)
- GAR1 (GAR1 ribonucleoprotein)
- GH1 (growth hormone 1)
- GM2A (ganglioside GM2 activator)
- GPRC5B (G protein-coupled receptor class C group 5 member B)
- HLA-DMA (major histocompatibility complex, class II, DM alpha)
- HLF (HLF transcription factor, PAR bZIP family member)
- HTRA1 (HtrA serine peptidase 1)
- ICAM1 (intercellular adhesion molecule 1)
- IGFBP2 (insulin like growth factor binding protein 2)
- KCNK1 (potassium two pore domain channel subfamily K member 1)
- KDR (kinase insert domain receptor)
- LINC00574 (long independently transcribed non-coding RNA 574)
- MAST2 (microtubule associated serine/threonine kinase 2)
- MIR9-1HG (MIR9-1 host gene)
- PLEKHJ1 (pleckstrin homology domain containing J1)
- PRB1 (proline rich protein BstNI subfamily 1)
- PRKACA (protein kinase cAMP-activated catalytic subunit alpha)
- RRP12 (ribosomal RNA processing 12 homolog)
- RSRP1 (arginine and serine rich protein 1)
- RSU1 (Ras suppressor protein 1)
- SLC14A2 (solute carrier family 14 member 2)
- SLC25A5 (solute carrier family 25 member 5)
- SPP1 (secreted phosphoprotein 1)
- USP14 (ubiquitin specific peptidase 14)
- WIPI1 (WD repeat domain, phosphoinositide interacting 1)
- ZNF821 (zinc finger protein 821)
- ZNF83 (zinc finger protein 83)
- ZNF862 (zinc finger protein 862)
- ZNF91 (zinc finger protein 91)
- ZSCAN2 (zinc finger and SCAN domain containing 2)
